prenylamine-2886
Homo sapiens, Harmonizome dataset CMAP Signatures of Differentially Expressed Genes for Small Molecules

Set type: small molecule perturbation
Association: gene-small molecule associations by differential expression of gene following small molecule perturbation
Measurement: gene expression by microarray

Increased expression (99):
- GPR137 (G protein-coupled receptor 137)
- RGS2 (regulator of G protein signaling 2)
- NFKB2 (nuclear factor kappa B subunit 2)
- PER1 (period circadian regulator 1)
- MT1H (metallothionein 1H)
- RND1 (Rho family GTPase 1)
- ETS2 (ETS proto-oncogene 2, transcription factor)
- IRF1 (interferon regulatory factor 1)
- EGR1 (early growth response 1)
- BET1L (Bet1 golgi vesicular membrane trafficking protein like)
- PMAIP1 (phorbol-12-myristate-13-acetate-induced protein 1)
- NFIL3 (nuclear factor, interleukin 3 regulated)
- PLA2G4C (phospholipase A2 group IVC)
- HERC5 (HECT and RLD domain containing E3 ubiquitin protein ligase 5)
- H2BC17 (H2B clustered histone 17)
- GADD45B (growth arrest and DNA damage inducible beta)
- IER2 (immediate early response 2)
- DDIT3 (DNA damage inducible transcript 3)
- H3C2 (H3 clustered histone 2)
- NR4A3 (nuclear receptor subfamily 4 group A member 3)
- RCAN1 (regulator of calcineurin 1)
- OASL (2'-5'-oligoadenylate synthetase like)
- TRIB3 (tribbles pseudokinase 3)
- IL23A (interleukin 23 subunit alpha)
- ARC (activity regulated cytoskeleton associated protein)
- NR4A1 (nuclear receptor subfamily 4 group A member 1)
- MAFF (MAF bZIP transcription factor F)
- CYP1A1 (cytochrome P450 family 1 subfamily A member 1)
- DNAJB9 (DnaJ heat shock protein family (Hsp40) member B9)
- LARP6 (La ribonucleoprotein 6, translational regulator)
- GPR87 (G protein-coupled receptor 87)
- FOSL2 (FOS like 2, AP-1 transcription factor subunit)
- H3C6 (H3 clustered histone 6)
- DUSP10 (dual specificity phosphatase 10)
- ICAM1 (intercellular adhesion molecule 1)
- DUSP4 (dual specificity phosphatase 4)
- IRS2 (insulin receptor substrate 2)
- SRCAP (Snf2 related CREBBP activator protein)
- H1-3 (H1.3 linker histone, cluster member)
- ZFP36 (ZFP36 zinc finger CCCH-type)
- H2BC8 (H2B clustered histone 8)
- KLF10 (KLF transcription factor 10)
- MT1G (metallothionein 1G)
- BHLHE40 (basic helix-loop-helix family member e40)
- KLF6 (KLF transcription factor 6)
- NR4A2 (nuclear receptor subfamily 4 group A member 2)
- ELL2 (elongation factor for RNA polymerase II 2)
- H2BC21 (H2B clustered histone 21)
- DLX2 (distal-less homeobox 2)
- INHBE (inhibin subunit beta E)
- MT1X (metallothionein 1X)
- HBEGF (heparin binding EGF like growth factor)
- IL21R (interleukin 21 receptor)
- SOX9 (SRY-box transcription factor 9)
- H4C8 (H4 clustered histone 8)
- SAT1 (spermidine/spermine N1-acetyltransferase 1)
- BIRC3 (baculoviral IAP repeat containing 3)
- BAIAP2 (BAR/IMD domain containing adaptor protein 2)
- GRB10 (growth factor receptor bound protein 10)
- KLF4 (KLF transcription factor 4)
- KLF2 (KLF transcription factor 2)
- RELB (RELB proto-oncogene, NF-kB subunit)
- MT2A (metallothionein 2A)
- ANXA1 (annexin A1)
- JUN (Jun proto-oncogene, AP-1 transcription factor subunit)
- NUPR1 (nuclear protein 1, transcriptional regulator)
- PPP1R15A (protein phosphatase 1 regulatory subunit 15A)
- ATF3 (activating transcription factor 3)
- DDIT4 (DNA damage inducible transcript 4)
- GADD45A (growth arrest and DNA damage inducible alpha)
- DDX60 (DExD/H-box helicase 60)
- LPIN1 (lipin 1)
- HERPUD1 (homocysteine inducible ER protein with ubiquitin like domain 1)
- FOS (Fos proto-oncogene, AP-1 transcription factor subunit)
- IFIT2 (interferon induced protein with tetratricopeptide repeats 2)
- KLHL24 (kelch like family member 24)
- CCNG2 (cyclin G2)
- CHAC1 (ChaC glutathione specific gamma-glutamylcyclotransferase 1)
- DUSP1 (dual specificity phosphatase 1)
- H2BC11 (H2B clustered histone 11)
- MT1F (metallothionein 1F)
- H2AC8 (H2A clustered histone 8)
- TNFAIP3 (TNF alpha induced protein 3)
- PNRC1 (proline rich nuclear receptor coactivator 1)
- OR2B6 (olfactory receptor family 2 subfamily B member 6)
- VEGFA (vascular endothelial growth factor A)
- SLC30A1 (solute carrier family 30 member 1)
- HMOX1 (heme oxygenase 1)
- FRMD4B (FERM domain containing 4B)
- GEM (GTP binding protein overexpressed in skeletal muscle)
- KLF7 (KLF transcription factor 7)
- TRIB1 (tribbles pseudokinase 1)
- HMGCS1 (3-hydroxy-3-methylglutaryl-CoA synthase 1)
- SLC7A11 (solute carrier family 7 member 11)
- AKR1C1 (aldo-keto reductase family 1 member C1)
- IFIT1 (interferon induced protein with tetratricopeptide repeats 1)
- MT1E (metallothionein 1E)
- MT1HL1 (metallothionein 1H like 1)
- ABCA12 (ATP binding cassette subfamily A member 12)

Decreased expression (98):
- A4GALT (alpha 1,4-galactosyltransferase (P1PK blood group))
- APPL1 (adaptor protein, phosphotyrosine interacting with PH domain and leucine zipper 1)
- ARHGDIB (Rho GDP dissociation inhibitor beta)
- ARHGEF1 (Rho guanine nucleotide exchange factor 1)
- ASIC3 (acid sensing ion channel subunit 3)
- ATAD5 (ATPase family AAA domain containing 5)
- ATP8B2 (ATPase phospholipid transporting 8B2)
- BMP4 (bone morphogenetic protein 4)
- CADPS2 (calcium dependent secretion activator 2)
- CCNE1 (cyclin E1)
- CCNE2 (cyclin E2)
- CCNO (cyclin O)
- CD302 (CD302 molecule)
- CDK20 (cyclin dependent kinase 20)
- CEBPA (CCAAT enhancer binding protein alpha)
- CINP (cyclin dependent kinase 2 interacting protein)
- CLSPN (claspin)
- CORT (cortistatin)
- CPSF7 (cleavage and polyadenylation specific factor 7)
- CPTP (ceramide-1-phosphate transfer protein)
- CROT (carnitine O-octanoyltransferase)
- DCAF4 (DDB1 and CUL4 associated factor 4)
- DEAF1 (DEAF1 transcription factor)
- DLEU2 (deleted in lymphocytic leukemia 2)
- DNAJA4 (DnaJ heat shock protein family (Hsp40) member A4)
- DTL (denticleless E3 ubiquitin protein ligase adapter)
- E2F8 (E2F transcription factor 8)
- EGLN3 (egl-9 family hypoxia inducible factor 3)
- EVPL (envoplakin)
- FA2H (fatty acid 2-hydroxylase)
- FAM184A (family with sequence similarity 184 member A)
- FCHSD2 (FCH and double SH3 domains 2)
- FURIN (furin, paired basic amino acid cleaving enzyme)
- GIT1 (GIT ArfGAP 1)
- GK3 (glycerol kinase 3)
- GSTA4 (glutathione S-transferase alpha 4)
- H4C6 (H4 clustered histone 6)
- HOXC11 (homeobox C11)
- HTRA1 (HtrA serine peptidase 1)
- INPP1 (inositol polyphosphate-1-phosphatase)
- KIAA0232 (KIAA0232)
- LAMB2 (laminin subunit beta 2)
- LOC257152
- LRRC61 (leucine rich repeat containing 61)
- LYL1 (LYL1 basic helix-loop-helix family member)
- LYPD1 (LY6/PLAUR domain containing 1)
- MAB21L4 (mab-21 like 4)
- MBNL3 (muscleblind like splicing regulator 3)
- MICAL1 (microtubule associated monooxygenase, calponin and LIM domain containing 1)
- MINDY3 (MINDY lysine 48 deubiquitinase 3)
- MMACHC (metabolism of cobalamin associated C)
- MSMB (microseminoprotein beta)
- MTCL1 (microtubule crosslinking factor 1)
- NCS1 (neuronal calcium sensor 1)
- NOL10 (nucleolar protein 10)
- OGDH (oxoglutarate dehydrogenase)
- PARD6A (par-6 family cell polarity regulator alpha)
- PCDHB8 (protocadherin beta 8)
- PHEX (phosphate regulating endopeptidase X-linked)
- PITX2 (paired like homeodomain 2)
- PLCB3 (phospholipase C beta 3)
- PLD3 (phospholipase D family member 3)
- PLEKHA2 (pleckstrin homology domain containing A2)
- PMP22 (peripheral myelin protein 22)
- PNPLA6 (patatin like domain 6, lysophospholipase)
- POMGNT1 (protein O-linked mannose N-acetylglucosaminyltransferase 1 (beta 1,2-))
- POP1 (POP1 ribonuclease P/MRP subunit)
- PPIP5K2 (diphosphoinositol pentakisphosphate kinase 2)
- PPM1F (protein phosphatase, Mg2+/Mn2+ dependent 1F)
- PPP1R3C (protein phosphatase 1 regulatory subunit 3C)
- PROS1 (protein S)
- PRR15L (proline rich 15 like)
- PTDSS2 (phosphatidylserine synthase 2)
- PYCR3 (pyrroline-5-carboxylate reductase 3)
- RAB30 (RAB30, member RAS oncogene family)
- RAB3A (RAB3A, member RAS oncogene family)
- RAD51AP1 (RAD51 associated protein 1)
- RETN (resistin)
- RFXAP (regulatory factor X associated protein)
- RPGRIP1L (RPGRIP1 like)
- RTL10 (retrotransposon Gag like 10)
- SAYSD1 (SAYSVFN motif domain containing 1)
- SCAMP5 (secretory carrier membrane protein 5)
- SCRN3 (secernin 3)
- SKP2 (S-phase kinase associated protein 2)
- SLC26A2 (solute carrier family 26 member 2)
- SMCO4 (single-pass membrane protein with coiled-coil domains 4)
- SNORA21 (small nucleolar RNA, H/ACA box 21)
- STEEP1 (STING1 ER exit protein 1)
- TH (tyrosine hydroxylase)
- TMEM254 (transmembrane protein 254)
- TPCN1 (two pore segment channel 1)
- TRAPPC14 (trafficking protein particle complex subunit 14)
- TRPV6 (transient receptor potential cation channel subfamily V member 6)
- VASH2 (vasohibin 2)
- VAX2 (ventral anterior homeobox 2)
- ZNF219 (zinc finger protein 219)
- ZNF747 (zinc finger protein 747)
